# CPC019 MCF7 24H-BRD-K94544211-10.0

Organism: Homo sapiens
Source: Enrichr library LINCS L1000 Chem Pert
Set type: genes differentially expressed after treatment with a drug or compound
Resource: https://clue.io/

Up-regulated or higher (83):
- DNAH3 (dynein axonemal heavy chain 3)
- FBXO24 (F-box protein 24)
- ZNF132 (zinc finger protein 132)
- ATP6V0E1 (ATPase H+ transporting V0 subunit e1)
- ADH5 (alcohol dehydrogenase 5 (class III), chi polypeptide)
- ITSN1 (intersectin 1)
- COLGALT2 (collagen beta(1-O)galactosyltransferase 2)
- ID4 (inhibitor of DNA binding 4)
- CAD (carbamoyl-phosphate synthetase 2, aspartate transcarbamylase, and dihydroorotase)
- MISP (mitotic spindle positioning)
- IGSF9B (immunoglobulin superfamily member 9B)
- TATDN2 (TatD DNase domain containing 2)
- ZWILCH (zwilch kinetochore protein)
- BICD2 (BICD cargo adaptor 2)
- ARHGAP12 (Rho GTPase activating protein 12)
- CGGBP1 (CGG triplet repeat binding protein 1)
- CDC20 (cell division cycle 20)
- ATP2B3 (ATPase plasma membrane Ca2+ transporting 3)
- DYNC1LI2 (dynein cytoplasmic 1 light intermediate chain 2)
- JAG2 (jagged canonical Notch ligand 2)
- GHR (growth hormone receptor)
- PROM1 (prominin 1)
- AKR1C3 (aldo-keto reductase family 1 member C3)
- IPO9 (importin 9)
- ZXDB (zinc finger X-linked duplicated B)
- CDC42EP1 (CDC42 effector protein 1)
- AGPAT1 (1-acylglycerol-3-phosphate O-acyltransferase 1)
- RASGRF1 (Ras protein specific guanine nucleotide releasing factor 1)
- TM4SF1 (transmembrane 4 L six family member 1)
- ALDH1L1 (aldehyde dehydrogenase 1 family member L1)
- PLS1 (plastin 1)
- PDK3 (pyruvate dehydrogenase kinase 3)
- ENSA (endosulfine alpha)
- GABBR1 (gamma-aminobutyric acid type B receptor subunit 1)
- CWH43 (cell wall biogenesis 43 C-terminal homolog)
- PECR (peroxisomal trans-2-enoyl-CoA reductase)
- MAPKBP1 (mitogen-activated protein kinase binding protein 1)
- ALPG (alkaline phosphatase, germ cell)
- CEP68 (centrosomal protein 68)
- CCDC144A (coiled-coil domain containing 144A)
- ARF6 (ARF GTPase 6)
- ITGA2 (integrin subunit alpha 2)
- AKT3 (AKT serine/threonine kinase 3)
- APOE (apolipoprotein E)
- ADAR (adenosine deaminase RNA specific)
- NOP14-AS1 (NOP14 antisense RNA 1)
- ZWINT (ZW10 interacting kinetochore protein)
- RELB (RELB proto-oncogene, NF-kB subunit)
- IKZF4 (IKAROS family zinc finger 4)
- KIAA0319L (KIAA0319 like)
- ECPAS (Ecm29 proteasome adaptor and scaffold)
- ACAA2 (acetyl-CoA acyltransferase 2)
- SNX6 (sorting nexin 6)
- CD209 (CD209 molecule)
- LSM14A (LSM14A mRNA processing body assembly factor)
- MIA2 (MIA SH3 domain ER export factor 2)
- CCNA2 (cyclin A2)
- CLU (clusterin)
- NRIP3 (nuclear receptor interacting protein 3)
- NR0B2 (nuclear receptor subfamily 0 group B member 2)
- PPP2R5D (protein phosphatase 2 regulatory subunit B'delta)
- BMP3 (bone morphogenetic protein 3)
- IL16 (interleukin 16)
- DCK (deoxycytidine kinase)
- MPZL1 (myelin protein zero like 1)
- CASKIN2 (CASK interacting protein 2)
- CHRNA2 (cholinergic receptor nicotinic alpha 2 subunit)
- BRD3OS (BRD3 opposite strand)
- H2BC21 (H2B clustered histone 21)
- NRF1 (nuclear respiratory factor 1)
- CACYBP (calcyclin binding protein)
- GTPBP8 (GTP binding protein 8)
- H2BC8 (H2B clustered histone 8)
- COTL1 (coactosin like F-actin binding protein 1)
- ABCF2 (ATP binding cassette subfamily F member 2)
- CAPRIN1 (cell cycle associated protein 1)
- GAPDH (glyceraldehyde-3-phosphate dehydrogenase)
- ETF1 (eukaryotic translation termination factor 1)
- CCDC92 (coiled-coil domain containing 92)
- ATP6V0A1 (ATPase H+ transporting V0 subunit a1)
- PTK2B (protein tyrosine kinase 2 beta)
- IL13RA1 (interleukin 13 receptor subunit alpha 1)
- MARS1 (methionyl-tRNA synthetase 1)

Down-regulated or lower (20):
FKBP4, APC2, ANXA5, AP1M2, ZSCAN16, GFI1B, FBXW7, TGFBR2, RPS6, CFAP68, PLP1, DUSP4, ZYX, EED, ARPP19, ATP2B2, JMJD6, EIF4EBP1, BCAR3, ZZEF1
